Organism: Homo sapiens
Source: Harmonizome dataset Tahoe Therapeutics Tahoe 100M Perturbation Atlas
Set type: drug perturbation
Association: gene-drug perturbation associations by differential expression of gene following drug perturbation
Measurement: gene expression by RNA-seq

Increased expression (100):
COL5A2, CADM2, CTNNA2, IMMP2L, ERBB4, PEG10, BMPR2, GPC3, CDH6, ZNF292, ADGRV1, LOC102724023, COL11A1, PCLO, NFAT5, TMSB10, UACA, ENO1, NCAM2, HSP90AA1, EEF2, HSPD1, PGK1, PRTG, ZFAND3,
HS3ST5, VIM, RBMS3, NTM, RPS6, PLPP1, RPS19, ADAM10, ENAH, LIN28B, MKI67, RPLP1, TUBA1B, DNAH14, STAG2, RPS16, RPL7, RHOBTB3, NEBL, SYT1, TAS2R14, RPS12, RBM20, HSP90B1, HUWE1,
APP, CENPF, HDAC9, FOXP2, PCDH9, RPL30, SEMA3A, KIF4A, GMDS, RAPGEF2, FUS, SMG1, CALM1, YWHAZ, STMN1, IGF2BP3, LOC112694756, PHIP, TXNRD1, PDIA3, USP25, ZNF608, ASXL1, FST, ATXN1,
SMYD3, HNRNPA2B1, PPP1R12A, COL1A2, TMSB4X, XPO1, CDH19, RPL5, ADGRL2, MEIS2, CTNNA3, GSE1, MEF2C, MBD5, HNRNPD, FBXO17, BRMS1L, CSMD3, KIF20B, GAPDH, ELF2, RSRC1, STAT1, RFC3, YBX1

Decreased expression (100):
HSPA5 HSP90AB1 PTMA AHNAK EMP1 SETD5 FNDC3B UBR5 SEC31A KDM3A SF3B1 CAPZA1 NFKBIA COPA ZNF385D SMURF2 FTL UQCRB PTBP3 WDR43 LHFPL6 STRN3 NPEPPS PTPRJ USP34
SOX5 SLC5A3 KHDRBS1 FNBP4 TAX1BP1 ARID4B CCNY UBR4 IFRD1 EFNA5 RPS25 MRPS6 YWHAE RBM39 TAF1D NAMPT ASPH ARFGEF2 RTN4 JMJD1C PTPN11 SHROOM3 RAB2A ZFPM2 SUGT1
TCEA1 UBA6 BBX ITGAV GOLGA4 RNF145 MDM2 FUBP3 LDHB KLF10 FIP1L1 YTHDC1 ODR4 PRRC2B ACSL3 FBXO11 VPS13A NDRG1 BCL9 YWHAQ COG5 CERT1 AQR FBXO34 TNFRSF10B
EIF3E RHOA PIK3C2A HMGA1 RPL19 PSMD11 SON CD55 DCBLD2 NFE2L1 MAP1B IPO7 MMAB TM4SF1 DHX15 FLNB NKTR CXCL8 ITGB1 LONP2 TP53BP2 SRRM1 AP2B1 CORO1C RPL11

Gene list: Pimitespib_NCI-H661
Pimitespib perturbation in NCI-H661 cell line (Tahoe Therapeutics)
